Gene list: Bmp mscs transcripts regulated list, PMC6997588 (Table1)
Species: Homo sapiens
Database: Enrichr library Table Mining of CRISPR Studies
Study: PMC6997588
Set type: hits from tables of published CRISPR screens

Genes (42):
- ADAM10 (ADAM metallopeptidase domain 10)
- ADAM17 (ADAM metallopeptidase domain 17)
- AHCYL1 (adenosylhomocysteinase like 1)
- ANGPTL2 (angiopoietin like 2)
- BZW1 (basic leucine zipper and W2 domains 1)
- CD44 (CD44 molecule (IN blood group))
- CHP1 (calcineurin like EF-hand protein 1)
- DYNLT3 (dynein light chain Tctex-type 3)
- EFNB2 (ephrin B2)
- EST
- FZD1 (frizzled class receptor 1)
- GDI2 (GDP dissociation inhibitor 2)
- GHR (growth hormone receptor)
- GOLPH3 (golgi phosphoprotein 3)
- HEY1 (hes related family bHLH transcription factor with YRPW motif 1)
- IL6ST (interleukin 6 cytokine family signal transducer)
- MOB1A (MOB kinase activator 1A)
- MSN (moesin)
- MYO1C (myosin IC)
- NCOA4 (nuclear receptor coactivator 4)
- NR3C1 (nuclear receptor subfamily 3 group C member 1)
- OSMR (oncostatin M receptor)
- PTGS2 (prostaglandin-endoperoxide synthase 2)
- RAB18 (RAB18, member RAS oncogene family)
- RAD21 (RAD21 cohesin complex component)
- RBM5 (RNA binding motif protein 5)
- RNF4 (ring finger protein 4)
- SDC1 (syndecan 1)
- SEC61A1 (SEC61 translocon subunit alpha 1)
- SERINC1 (serine incorporator 1)
- SERP1 (stress associated endoplasmic reticulum protein 1)
- SLC12A2 (solute carrier family 12 member 2)
- SLC1A3 (solute carrier family 1 member 3)
- SMAD6 (SMAD family member 6)
- SPTBN1 (spectrin beta, non-erythrocytic 1)
- THBS1 (thrombospondin 1)
- TIMP2 (TIMP metallopeptidase inhibitor 2)
- TMED2 (transmembrane p24 trafficking protein 2)
- TMOD3 (tropomodulin 3)
- TPP2 (tripeptidyl peptidase 2)
- TRIM35 (tripartite motif containing 35)
- VCL (vinculin)
